# GSE152441,GSE152442 1 V 3 FOLIC ACID HUMAN

Organism: Homo sapiens
Source: Enrichr library RummaGEO DrugPerturbations 2025
Set type: genes differentially expressed after treatment with a drug or compound
Resource: https://rummageo.com/

Up-regulated or higher (1631):
UBE2B, LZTS3, ACER3, EMSY, IZUMO4, LYSET, HOXA3, FTL, WTAP, FGFR1, KRCC1, SPTAN1, TMEM164, SYN1, FBXO3, PLAGL1, RAB40B, GAB3, MGAT5, PCMT1, ATOSA, LIFR, RASAL3, MCL1, DNAJB1,
MAP2K3, SERAC1, RCBTB2, SGTB, TANC2, PBLD, ZNF641, AGFG1, UBE2S, NCK2, NCAPH, SMARCD1, PABIR1, HUS1, PYGB, TRAPPC14, KCNK5, ANTKMT, TESK2, NDUFV3, MMP24, CDIPT, CAPZA2, POU5F1, SF3B2,
GALNT6, SESN3, RSPH3, SQSTM1, ARHGEF2, MUSK, CSNK2A2, CAPZB, TEX14, TP53INP2, CAPN5, OPA3, OVCH2, CYTH3, BTBD7, NXF1, TPR, CRB1, ITPRIP, HADHA, MED13, LAPTM5, USP6NL, DIP2B, FOXJ3,
AQR, CBX4, STK4, OSTM1, KSR1, ZNF280C, SENP5, HIPK1, RTN3, BMPR2, NLK, RAB21, RAB10, EPB41L2, ID1, MTHFR, UBE3C, KIF13B, AMN1, SON, TGFB1, ARL6IP1, PPP2R2A, ABHD4, DNAJC18,
ZC3H11A, ABCC10, PEAK1, LPIN1, PRXL2B, ZMIZ1, AFF1, CBL, IDH3A, ZFYVE16, DYRK1B, PPM1A, HAUS8, DENND4A, TIGD2, GRK5, MON2, FGFR3, RNASEH2A, HMG20B, PGBD1, FOXP4, SLC4A8, KLHL28, UBE2A,
PRKCA, INTS6, LIMD2, PLA2G4C, ERCC6, NFKBIA, POLE4, ERCC1, AP1G1, EPB41L5, HLCS, PLD3, STON2, MAP2K7, WBP1L, SLC44A1, RAB33B, PPP6R3, TUBB3, WDR26, MTFR1L, ITSN2, SNX15, SPOPL, PLS1,
ZNF761, VAMP1, MAP3K7, RAB6A, DCP1A, WASHC4, MAP3K1, SLC38A1, CDON, TLNRD1, ADRB2, HNRNPUL2, NUTM2D, SMG1, FBXW11, MINPP1, HOXB9, SAMD14, DNPEP, SLC44A2, ATF5, RNF216, BTG1, NFIL3, CEP19,
COG5, LRRC51, FBXO21, CASTOR2, MAML1, IMPA1, NIBAN1, CTSK, HLA-B, DDIT4, PIAS3, FBXO38, DDX59, STAM2, MMP1, FZD9, ZNF445, RNASEH2C, C6orf89, RFLNB, FRYL, LOC102724428, GFPT1, MMP24OS, IRF7,
PHF20L1, PPM1D, CNST, NCOA1, SOCS3, STIL, CHAC1, H1-10, TNFRSF10D, H2BC11, DDA1, RAB2B, MLXIP, TSC22D2, VPS26C, ASCC1, PIGH, USP9X, CMIP, VAMP2, NKD1, RAD21, CEP164, GLCE, TSPAN9,
ATXN1, H2BC4, PGPEP1, NHERF4, WIPI1, PELI2, RHOBTB3, ID2, MBNL1, DLC1, PTP4A2, MAX, PDPK1, OTULIN, PPP1R21, DDX3X, ACSL4, ERP27, LSM14B, CXXC5, CEP131, C1orf198, MLLT3, SLC1A4, TTC13,
LASP1, MSS51, UBTD1, EXOC2, PITPNA, ETV5, RCOR1, ERI1, TANK, EIF4EBP2, APOLD1, UBN1, STIM2, CDC42EP4, COX19, GSK3B, SLC6A8, ZNF175, ZNF511, C3orf62, ELL, CISD2, WDR20, RECQL, FAM149B1,
CITED2, HCLS1, RC3H2, USP45, WDR91, SRD5A1, HNRNPAB, POLG2, SDCBP, TAF7, CHUK, ARIH1, USP34, C21orf58, PIK3C2A, SNAPC2, PPP1R12C, STX12, GRB10, TPRN, EIF5, PXMP2, PDXP, PDZD2, EIF2AK1,
MAP3K8, JAK3, SPECC1L, SLC46A3, ZER1, TNFRSF9, WAC, FGD6, SMIM14, MAPK6, RELCH, UBE2H, IBA57, RRN3, PITRM1, ITGB3, LMTK2, ARL4A, IER2, PTPRA, SRGAP2B, DPEP3, NR2E1, KDM4B, ANKRD13A,
CAVIN1, CNNM4, MAPK8IP2, MAPK8, RGS16, HOXB6, IDI1, MPZ, CHORDC1, TSPOAP1, ANKIB1, TOB1, CBX5, H2BC15, FN3KRP, LNX2, CACUL1, CEP170B, PIM2, AP1S2, MTMR9, BRD1, FAM222A, ZNF837, TES,
FZD7, CEP85, TBCK, MAFA, ITPR2, ZIM3, PELI1, MADD, TARS3, CETN2, CNKSR2, UBE3B, CPEB4, SECISBP2L, PNMA1, AKIRIN1, KIAA0513, CREB1, DCAF5, MYO5A, BAZ2A, ZNF609, ADIPOR2, POLGARF, TMEM265,
RTTN, ANKMY2, THAP8, ZBTB11, SIRT4, C1orf226, EFL1, LRCH1, GGNBP2, NEK7, INTS7, CCDC91, FAM161B, PRKD2, IKBKB, BCL2L1, BORCS7, NCOA3, STAU1, SP8, ELL2, SH3BP5, BCDIN3D, CREB3L4, N4BP1,
PPP3CA, B2M, CXCL3, BCOR, PNPLA2, CDK5R2, CEBPB, TSPYL1, PPP1R9B, CALCOCO2, KIDINS220, YTHDF1, SMAD3, SNTB2, NPC1, GTF2E2, NLRP3, R3HDM4, JPT1, PHTF2, CRTC1, TOR1B, EIF4G3, SLC2A13, RAB5B,
BTG2, YY1AP1, JAG2, OSBPL2, LATS2, CSRNP2, EFR3A, HOXB5, HNRNPH1, CMC2, PPTC7, NFKB2, UBR3, LRRFIP2, EPS15, SMAD5, MED12L, ARL15, C5, TMSB4X, FLT1, PCYOX1, H4C15, MVK, PNKP,
U2AF2, EFCAB5, MYCBP2, CTTNBP2, H1-2, HPS3, MEX3B, MARK2, GPD1L, MXD3, BTG3, H3-7, IL2RB, FYRD1, TNFAIP8, TPCN1, METTL25, USP38, HOXA1, ANKRD46, TSNAX, GMCL1, CCNJL, XYLT1, MYH9,
MXRA7, STAU2, PDLIM5, BICDL1, ARRDC4, PLEKHA3, FARP2, ATP6V1E1, MXD1, BMAL1, GATAD2B, LPCAT3, NRBP1, ARHGEF12, CSRNP1, SRGAP2C, ZDHHC7, PHGDH, FAM91A1, SRGAP2, MAPDA, DAAM1, TRAK2, TBX19, ARHGEF9,
RFX3, MNAT1, STRIP2, GSKIP, BMP3, H2AC11, MTMR3, BNIP3, PIP4K2A, FAM219B, SYNJ1, MED26, GTF3C1, EGR1, SLC26A4, STAT2, DUSP5, IFT52, GPATCH1, TNKS2, PRDM2, SETX, PPM1K, UBE2D4, EDEM1,
HELQ, UPF3A, PLEKHO1, ZFAND3, IDS, TRAM2, HES6, CCND3, WIPF2, KCTD5, RNF24, SSH1, MEF2A, ATP2C1, RASSF8, MARCHF2, ETS2, STING1, UBE2D3, CREBL2, RAD54L2, MAP2K4, CHST2, TTC7B, PRRC2B,
SLC45A3, SEPTIN2, FUT8, PCNT, SPICE1, DIPK1A, SPSB1, FYTTD1, SLC12A4, RPRD1A, RNF141, KAT2B, STK10, PHC2, SNX25, RBPMS, EFR3B, SPRED2, BAZ1A, ITPR1, RAB4A, MYT1, SNRK, MPC1, SMCHD1,
ATMIN, RAB3GAP1, FAM117A, SAT2, NCKAP5L, DDX5, APLF, TAPT1, TUSC3, TP53BP2, KIF4A, SYNRG, RABL6, YPEL1, UNC119, CFAP70, TENT5C, CEBPA, DLK2, ABHD17B, CACFD1, MTM1, SMURF2, UBR2, SUN2,
CD82, TMEM245, ACAD10, BBIP1, WNK1, ATF7, HHEX, TAL1, SIRT1, ATAD2, SARAF, RALGAPA1, CCDC183, DNAJB6, WAPL, MTHFD2, TBC1D20, PRKAR2A, SMPD1, CLEC16A, TESPA1, VMP1, MAPKAPK2, RMDN3, TUBGCP5,
MOSPD1, ZC3H13, KDELR2, ZNF333, PRKRIP1, PPP3CB, H2BC5, CTR9, UBQLN2, CCNYL1, MOAP1, TMEM50A, ENY2, ITPRID2, ABHD3, TOR1AIP2, GLE1, ALKBH5, TTC3, TEX30, ZNF791, PIKFYVE, NFE2L3, NEK1, CYRIA,
GPHRB, ZC3HAV1, ATG2A, NTRK1, LONP1, FEM1C, SH3KBP1, BRK1, MKNK1, INTS15, TBC1D8, RANBP9, CTDP1, MED14, PPFIA1, TSG101, SHCBP1, CNOT4, CAP1, DUSP6, HNRNPLL, FBXW2, SNX6, JUND, ARF4,
STK24, CPLANE1, PIGR, HEG1, YWHAG, TIPARP, MKNK2, SHROOM1, KIF13A, NFATC3, RRM2, GAPVD1, ATP6V1B2, C2orf68, USP48, ADAT1, SMC1A, ULK1, CD69, SRP54, ERO1B, TXNIP, SETD2, CCDC69, TNKS,
IQCN, NUDT19, PEX39, CD164, PPP1R10, YTHDF3, DNAJB2, YPEL3, CTDSP2, RRAGC, SRPK2, ABCD3, RDX, DNM3, PIAS1, PDE6D, SOCS4, HECTD1, EVI5, SEMA6C, SNRNP70, EVI5L, FANCE, ANO6, SERPINE2,
HMGN1, ZSWIM6, ATP6V0A2, BAHD1, SOCS1, AGA, CGGBP1, PI4K2A, LOC107987479, TSEN34, ZNRF2, ILRUN, CEP250, MAP3K5, TRIM8, GTF2B, ZFAND5, JAK1, NPTN, GBE1, DESI2, SECISBP2, BARD1, TRIM5, PTPN13,
TMBIM6, ETV6, CSGALNACT2, ITSN1, ING3, ZCCHC2, HERC3, MROH2A, ELMO2, NUP98, PJA2, MCM3AP, WDFY3, ELOVL5, LRRFIP1, ZXDC, SPAG9, PPP1CA, GLS2, C2orf42, WBP2, AAGAB, EIF4E2, CFLAR, KCTD21,
CLIC5, SERTAD1, CCNDBP1, RNF114, NKX2-3, PHPT1, IFRD1, ETV3, GOLM2, PPP1R2, CRYBG3, ADI1, GCH1, PLEKHH1, CHD6, EPG5, NDRG1, IL6ST, H2BC12, DAPK3, ARHGEF7, KLHL27, CARD8, ARHGAP35, PTEN,
TRAFD1, ETS1, SH3PXD2B, GDAP2, CCNE2, THOC2, VASH1, INSIG1, CALCOCO1, CCDC6, RCOR2, BCL3, OSBPL6, CFAP161, SPATA2L, RAP2A, EFNB2, HSDL1, CHMP1B, REC8, FAM220A, DHX29, ELOF1, STXBP5, TEC,
USP53, LENG1, AMACR, RALGPS1, PLCD3, RRAGA, ASMTL, NPLOC4, WDR44, RAB3IP, CCNG1, PAPSS1, IER3, STK17B, H2AX, ATF3, ANKRD37, SAP30, SFXN5, RYK, DPYSL3, PRR14L, QTMAN, TAF12, RLF,
SNX19, SRSF6, RMC1, HMCES, PLCXD2, SCAPER, SPPL2A, NBPF14, SLC2A11, VPS53, TRIM58, ZDHHC13, PICALM, DELE1, MED23, CIC, HLA-E, TNF, ARFGAP3, TMCC1, IL3RA, ARSD, FAM120AOS, DENND10, ARID3B,
HIPK3, PTPN1, HOOK3, ARHGAP17, FNBP1, FXR1, PTGER3, GRIPAP1, ZNF496, MKRN2, HSDL2, KDM5A, HFE, FYN, SNIP1, VCL, KLHL2, TBC1D17, CCDC78, MCU, MASTL, RAB8B, SLX4, FAM168A, TBC1D10A,
PRDX1, MAP3K9, ZNF280B, PRKAR2B, LPIN2, ZC3H12B, RALB, KIF3C, EIF4A2, RELB, RABGEF1, HAPSTR1, ATXN7L3B, SUN1, DMWD, IFFO2, EZR, HASPIN, RABGAP1L, ZNF124, IRF2, DACT3, KMT2C, PTPRE, TAF2,
CCNI, HDHD2, HMGCR, FNBP4, EIF4E3, PLEKHG2, CAMSAP1, MPG, AFF4, TMEM38B, CMTR1, GBP4, BCORL1, VPS45, MARK4, TRIM23, RABGAP1, MIB1, AP4E1, PLCXD1, RRAS2, ZNF773, SFTPA2, CLSPN, OS9,
PDCD6IP, AKIRIN2, SAP30L, BAZ1B, AVPR2, MIDEAS, MAP3K3, TAOK2, NKAIN2, MCRIP1, CYTH1, HPGD, RPS6KA2, ARHGEF18, H3-3B, TRIM62, RTP4, SLC24A3, ABI1, GAK, HOXA9, MEGF9, UBLCP1, SRSF5, TXLNA,
CHKA, BHLHE40, MARCHF5, LRRC57, MAP7D1, MPRIP, BRICD5, CYP2R1, NBPF10, USP47, POC5, STAM, LGR4, DMXL2, BTAF1, PTX3, LYRM9, TTPAL, BAG1, LOC102723407, NBPF1, HOXB3, STS, SNX1, TOPORS,
BRD2, GALNT10, ERCC6L2, SCD, EMC10, FBXL3, CXCL2, ABCB1, SYNGAP1, KLHL24, CIRBP, ZSCAN29, ATG2B, TNIP1, FAM13B, PLEKHH3, SLC4A7, TAF1B, C19orf12, KIF5B, ZFAND6, SIRAL1, IRS2, BSN, KCNK4,
FNBP1L, ACBD3, SNX5, CBFA2T2, RLIG1, TSC22D3, ABCA7, CKAP5, UNC5B, CHPF2, PIP5K1C, ARL2BP, PARP4, SIRT2, CDCP1, CHMP7, CEP85L, DNMBP, PNRC1, PPM1H, PPFIBP1, C6orf62, ZNF148, DNAJC21, BRPF3,
PPP3CC, PRKCB, ATP6V1D, PIM3, STOX1, AACS, GABARAPL2, PAQR3, MAP1LC3B, RPS6KA3, LRCH3, PNPLA8, RPS6KA5, LRP12, IFIT3, PSAT1, TP53INP1, UBE2V1, PLEKHB2, FIG4, ROPN1L, AHCYL2, GARRE1, GALNS, DAG1,
MAPRE3, ITPKC, FXR2, TEX2, RIC1, HMGCS1, NEDD1, CHST11, SLC25A30, AGFG2, KIAA1191, TRIM37, SMARCA2, MYLIP, SEC16A, NFKBIZ, FUBP3, NDEL1, HIPK2, TRA2A, LRRC28, ATP10D, HELZ2, USB1, IL11RA,
CHTF8, INPP5F, RNF40, CLIP3, EPHX1, PIP5KL1, FGF23, HBEGF, ALDH9A1, PRKAA1, OAZ2, DCUN1D3, RAP1B, NPAT, RHBDD2, KLHL20, SLC20A1, PTMS, ZNF433, ZEB2, SBNO1, TMSB10, KCTD10, KLHL7, ASAP1,
MARF1, TPT1, GDF11, STRN, HIF1A, SESN2, PTGS2, EPS15L1, PHF1, PLEKHO2, TRIR, SPATA13, AQP3, CDC6, SLC9A1, SOD2, HECA, C1orf216, HCFC2, ARMCX3, ZNF670, LTA, ING1, TIA1, TXNDC11,
SBK1, DAPK1, FAM168B, SH3GLB1, RAB11FIP3, NTRK3, NMT2, YKT6, OSBPL3, MTFMT, TACC1, SAMSN1, ARK2N, RGS2, KBTBD2, KCTD13, GLYAT, ACYP2, TM7SF2, CYP46A1, SCAF4, TRIM4, MAP2K1, KDM4A, MYO1D,
SP4, CDC42SE1, PHLPP2, ZYG11B, HMGN2, NBPF20, ANKRD12, RNF6, RPL12, GPATCH2L, PIGX, QKI, SLC40A1, MTCL1, TMEM59L, BLTP3B, ZNF25, TSC1, TRPC1, CREBRF, CDAN1, GCLC, TRMO, ASNS, FAM53C,
NBR1, FOXO3, TRIM33, TULP3, SNAP29, ZNF10, RIPK2, EIF1B, RTF2, MIDN, RAB23, GTF2A1, SLC48A1, RWDD2B, BORCS6, RETREG3, ANKRD50, NATD1, TCAIM, ALG13, SUSD1, STAT4, SH3GL3, CNOT8, NPPC,
ANKRD63, UEVLD, AASDH, RNF14, STX6, OGA, ACSL1, NEMP2, APPBP2, ATP6V1A, CPNE3, GPX3, USP32, SPRY2, KDM1B, SLAIN2, CDC42EP3, YEATS2, DMPK, DNAL1, NUB1, TSTD1, MPHOSPH9, BIN3, BIRC3,
WDR7, ANAPC16, APLP2, SEC14L1, TAF13, WWC3, RALGAPA2, CTNNAL1, KATNIP, ZDHHC18, SPATS2, SCAMP4, SLC12A6, STXBP6, YWHAZ, STAMBP, KIF1B, DOCK5, ATP2B4, NUFIP2, PLEKHM1, F11R, USP7, TAX1BP3, KLC1,
CIDEC, PPP1R15A, GOLGA2, ATF7IP, H2AZ2, NHERF1, ZFP36L1, ADD1, LUZP1, SEC14L2, KLHL5, ERC1, DNAJC5, ADCK5, MYO9A, PIGU, PANX1, KBTBD8, BRIP1, MECP2, TAF4, MAGED2, STAT1, IFI6, ZCCHC24,
SPIRE1, GPATCH11, PRG2, ORC4, CEP104, RAB12, PPP1R3B, C5orf22, GIGYF2, VPS37A, RNF130, ARHGAP26, PNMA2, RPAP2, RAPGEF2, SOS2, EPS8, KIF3B, MTMR10, COLEC11, TVP23B, CEMIP, TINF2, METTL25B, DISP3,
ZNF134, UBAP1, TNIK, TWSG1, KIAA1958, DIAPH3, BACE1, ODF2, TMOD1, MKRN1, ZFYVE1, C2CD2L, PIN4, GDE1, SLC67A2, C6orf47, GLUL, CDPF1, PSME1, HEXIM1, STX19, AKR7A2, PPM1B, MCUR1, GINS4,
DGCR6L, CLPTM1, DBI, H3C7, SCAMP2, SDE2, HEATR5B, DHRS12, SKA1, PER1, CDK19, WWP1, BBC3, TADA2B, ACIN1, CXCL10, ZFP36, NEDD4, WDR47, TP53I3, FADS2, CRPPA, COQ10B, CYTH2, CYP20A1,
IL10RA, IER5, ESYT1, ECE1, GADD45A, KPNA1, OPTN, ORC6, AP3M2, WDR45B, TGFBR1, FAF2, DVL2, VAMP7, MBOAT2, IRF2BP2, BAG3, BCL11B, BNIP3L, EID2, FTH1, ADAM11, ATP11B, RUNX1, USP28,
OAT, HECTD4, CSF2RB, UBE2Z, BOD1L1, ACOX1, FAM89B, AGO3, SKI, DCUN1D1, CELF2, MOCS2, NGFR, PTPN12, EGFL7, NKIRAS2, CCSAP, CACHD1, HIF1AN, ABCA3, PPP1R12A, ZFYVE27, EIF4G2, TRAPPC10, MAPT,
INTS2, MORC3, CASC3, MXD4, BTBD1, FAM89A, STRADB, DOCK4, FAM177A1, LARP4B, UGCG, PIK3CG, FOXP1, TRIP12, TAF8, AHCTF1, IQGAP1, DDRGK1, PRPF38B, KIFBP, DNMT1, SLC25A23, DONSON, CHCHD7, ALG2,
FDFT1, OTUD7B, OAZ1, NCOA5, NABP1, MARCHF6, SREBF2, CENPN, DRC10, RYBP, BBLN, CRK, ZSWIM4, GBP2, FBXO9, SORBS1, RAP1A, PDXDC1, VRK3, NBPF19, STAT3, FAABTP, GTPBP1, ENDOD1, ALDH1A1,
UBA6, ATP1B2, MAPK9, INPP1, ZC3H10, ABI2, SNX30, CCDC32, MFHAS1, SLC12A2, LRCH4, NECAP1, PBRM1, VASP, ISOC1, SYNE2, OCEL1, DAB2, OSBPL11, HMGXB4, HEATR5A, MYBL1, PCBP4, HYCC2, SLC23A1,
N4BP2L1, ENOX1, TRIB2, PPP1R16B, RAD54B, H2BC18, SC5D, GPRASP2, DENND4C, MTMR12, GDF15, CNKSR3, SERPINI1, ZC3H12A, TNFRSF12A, DNAJC24, KLHL8, BAIAP2, ZNF697, DLGAP4, CHIC2, TTF2, GSE1, TM6SF1, USP25,
TNRC6C, BMF, SMIM29, SIK2, GBP5, LACTB, PAG1, TRADD, NRDE2, BBS12, H2AC6, PYGL, PRKAR1A, RB1CC1, GPBP1L1, HERC1, RAB11FIP1, ARL3, QSOX1, INPP5B, NEIL3, SIRT7, CALM1, RNF11, TIGD3,
CEMIP2, FOCAD, ERN1, UBFD1, KBTBD13, ARHGAP18, UBP1, BMP2K, BIN2, BSDC1, YPEL5, UXS1, ZCCHC14, STK35, ATG4A, SLC9D1, RNPEP, XPA, GATA2, BAG6, APMAP, INSIG2, KIAA0319L, COMMD3, NEK9,
MBNL2, ZKSCAN2, DOP1B, SEMA7A, RIPK1, LYST, TNFAIP3, CYLD, NXN, TLK2, FSCN3, HACE1, TAX1BP1, ARHGEF11, AAK1, BACC1, ZNF510, RAB4B, ZBTB43, YBEY, PPP1R13B, ZBED6, CLASP1, GNAO1, HMGB2,
ZMYND11, SYAP1, NDST2, SLC2A3, GCSAML, SH2B3, RAP2B, STXBP1, H2BC21, FMNL3, IFT57, FAM219A, ACO1, TAFA2, NCBP3, GNE, GPRIN1, KCTD7, TRIP4, SERTAD2, MED17, RAB14, KDM3A, EML4, STRN3,
PRRC2A, CDKN2D, CFAP206, RPS27L, FRAT1, MOB3A

Down-regulated or lower (288):
ACSL5, ACSM3, ADGRG1, ADGRG3, ADGRG5, AGPAT4, AHRR, AJUBA, AKAP13, AKAP6, ALPG, ANGPT1, ANGPT2, ANGPTL6, ANO1, ANO2, APBB1IP, APOBR, ARHGAP22, ARHGAP25, ARHGAP9, ARHGEF16, ARL11, ATP9A, B3GNT3,
B3GNT8, B4GALNT4, BACE2, BAIAP2L1, BDH2, BTK, BTN3A1, C4orf50, CABLES1, CACNA1D, CALN1, CAPN11, CAPN2, CARMIL2, CASKIN1, CBLN2, CCL1, CCL3L1, CCR9, CD300LF, CD34, CD6, CD84, CD93, CES3,
CHST10, CIITA, CLCA2, CLEC11A, CLEC12A, CLEC12B, CLEC9A, CLN3, CORIN, CPA6, CREB5, CRIM1, CST7, CTSG, CTSS, CXCR2, CXXC1, CYGB, CYP26B1, CYSLTR1, DBN1, DDC, DEPTOR, DIO2, DOCK10,
DRAM1, DSC3, DUSP12, E2F2, ECM1, ENPP2, ERG, ERLIN2, EVI2B, FAM234B, FANCD2, FCGRT, FCSK, FREM1, FRMD4A, FUZ, GAD1, GATB, GCNT2, GGT1, GJA1, GOLGA8Q, GPAT3, GPR141, GPR174,
GPR85, HAPLN1, HAPLN3, HLA-DMA, HLA-DRA, HLF, HOMER2, HPDL, HPGDS, HPSE2, ID3, IGLL1, IGSF10, IL17RE, IL18RAP, IL6R, IL7R, IRAK1, IRF5, ITGA2B, ITGAX, JAG1, KAZALD1, KCNJ2, KCNQ5,
KLF17, KLK1, KRTAP10-2, LGALS12, LHX6, LILRB2, LIN28B, LINGO3, LOX, LRFN4, LRRC27, LSP1, LTBP1, LYZ, MACROD1, MAP4K1, MBOAT1, MDFI, MDFIC, MDK, MEGF6, MELTF, METAP1D, MLC1, MLKL,
MOGAT3, MPPED1, MRAP2, MRC1, MRM1, MRPL11, MTA3, MYCN, MYO15B, MZB1, NCF2, NCR1, NFAM1, NFIB, NKG7, NLRP12, NME8, NPRL3, NREP, NRXN2, NTSR1, NXPE3, NYNRIN, OLFM4, P2RX5,
P2RY8, P3H3, PALD1, PCDH12, PCDH9, PECAM1, PFAS, PHACTR1, PIWIL3, PLCH1, PLD4, PLD6, PLEKHA6, PLXNA2, PM20D1, PREX2, PRKCH, PRORP, PRSS2, PRSS57, PRSS58, PTGIR, PTPRM, PWWP2B, RAB3IL1,
RAB7B, RAP1GAP2, RASGRP2, RASGRP3, RASGRP4, RCSD1, RGL4, RHBDD3, RIN1, RIPOR2, RNASE10, ROBO3, RPS6KA4, RTN4IP1, S100Z, S1PR4, SCN2A, SEC14L6, SELENOP, SELPLG, SEMA6B, SEPSECS, SH3TC1, SH3TC2, SHROOM4,
SIGIRR, SIGLEC10, SIGLEC5, SIGLEC6, SLC17A9, SLC1A3, SLC22A11, SLC27A3, SLC2A5, SLC33A2, SLC35G1, SLC38A5, SLC39A10, SLC52A3, SLC7A8, SMPDL3B, SNX20, SORL1, SOS1, SPATA31C2, SPNS3, STARD13, STYK1, SYNGAP1, SYTL1,
TBL1XR1, TCF7L2, TFAP4, TGFBRAP1, TM4SF1, TM4SF18, TMEM106A, TMEM229B, TMEM268, TMTC4, TNFAIP2, TNFRSF1B, TNFRSF8, TNFSF13, TNFSF8, TNNI3, TNS1, TNS3, TPM2, TRAF3IP2, TRAF3IP3, TRANK1, TREML2, TRIB1, TSHZ3,
TSNARE1, TSPAN32, TXNDC15, TYRO3, UAP1L1, UBASH3B, VPS52, WDFY4, WNT8A, ZMYND8, ZNF343, ZNF618, ZNF692

Study: GSE152441, GSE152442
